CPC006 RMGI 6H-pp-110-22.2
Homo sapiens, Enrichr library LINCS L1000 Chem Pert

Set type: genes differentially expressed after treatment with a drug or compound
Resource: https://clue.io/

Up-regulated or higher (70):
- AAK1 (AP2 associated kinase 1)
- ACSL5 (acyl-CoA synthetase long chain family member 5)
- AGK (acylglycerol kinase)
- AGO2 (argonaute RISC catalytic component 2)
- ALDH4A1 (aldehyde dehydrogenase 4 family member A1)
- ANK2 (ankyrin 2)
- APAF1 (apoptotic peptidase activating factor 1)
- ASPHD1 (aspartate beta-hydroxylase domain containing 1)
- ASPN (asporin)
- ATP2C1 (ATPase secretory pathway Ca2+ transporting 1)
- ATP6V1F (ATPase H+ transporting V1 subunit F)
- BIN3 (bridging integrator 3)
- BIRC3 (baculoviral IAP repeat containing 3)
- BLOC1S1 (biogenesis of lysosomal organelles complex 1 subunit 1)
- CAPN10 (calpain 10)
- CBLL1 (Cbl proto-oncogene like 1)
- CCDC144A (coiled-coil domain containing 144A)
- CCDC85B (coiled-coil domain containing 85B)
- CCT6A (chaperonin containing TCP1 subunit 6A)
- CD4 (CD4 molecule)
- CDC42BPA (CDC42 binding protein kinase alpha)
- CGREF1 (cell growth regulator with EF-hand domain 1)
- CYTH1 (cytohesin 1)
- DENR (density regulated re-initiation and release factor)
- DNAH3 (dynein axonemal heavy chain 3)
- DNTTIP2 (deoxynucleotidyltransferase terminal interacting protein 2)
- DPT (dermatopontin)
- EIF4B (eukaryotic translation initiation factor 4B)
- FUBP1 (far upstream element binding protein 1)
- GABBR2 (gamma-aminobutyric acid type B receptor subunit 2)
- GPER1 (G protein-coupled estrogen receptor 1)
- GPRASP3 (G protein-coupled receptor associated sorting protein family member 3)
- GRIN1 (glutamate ionotropic receptor NMDA type subunit 1)
- HCCS (holocytochrome c synthase)
- HIGD2A (HIG1 hypoxia inducible domain family member 2A)
- HSPB1 (heat shock protein family B (small) member 1)
- HTR3A (5-hydroxytryptamine receptor 3A)
- IFNA2 (interferon alpha 2)
- IL27RA (interleukin 27 receptor subunit alpha)
- ITGA2B (integrin subunit alpha 2b)
- KCNMA1 (potassium calcium-activated channel subfamily M alpha 1)
- KPNB1 (karyopherin subunit beta 1)
- LDLR (low density lipoprotein receptor)
- LPCAT4 (lysophosphatidylcholine acyltransferase 4)
- LRPAP1 (LDL receptor related protein associated protein 1)
- MECP2 (methyl-CpG binding protein 2)
- NOL3 (nucleolar protein 3)
- NPHP4 (nephrocystin 4)
- NRP1 (neuropilin 1)
- NTRK2 (neurotrophic receptor tyrosine kinase 2)
- PAF1 (PAF1 component of Paf1/RNA polymerase II complex)
- PIK3R3 (phosphoinositide-3-kinase regulatory subunit 3)
- PKP3 (plakophilin 3)
- PLS1 (plastin 1)
- PTMA (prothymosin alpha)
- RABL6 (RAB, member RAS oncogene family like 6)
- RAD50 (RAD50 double strand break repair protein)
- RASA1 (RAS p21 protein activator 1)
- RASGRF1 (Ras protein specific guanine nucleotide releasing factor 1)
- RPIA (ribose 5-phosphate isomerase A)
- SPACA9 (sperm acrosome associated 9)
- SQSTM1 (sequestosome 1)
- STX1A (syntaxin 1A)
- TAOK2 (TAO kinase 2)
- TFDP1 (transcription factor Dp-1)
- UBQLN2 (ubiquilin 2)
- XK (X-linked Kx blood group antigen, Kell and VPS13A binding protein)
- ZNF253 (zinc finger protein 253)
- ZNF329 (zinc finger protein 329)
- ZNF365 (zinc finger protein 365)

Down-regulated or lower (83):
ADAP2, ADCY2, ADH5, AK2, AKR1B1, ANKRA2, AP1M2, APOOL, ARID5B, ARPC2, ASIC2, ASMTL, ATG9A, BRF2, C2, CA4, CACNB1, CALM1, CAPZA2, CCDC106, CCL19, CDC23, CDH10, CDHR1, CDK8,
CENPC, CEP83, CEP85, CFAP68, CHL1, CHPF2, CORO1A, CYP4F11, DCAF6, DICER1, DPP6, DPT, DTNA, EML3, EPS8, ESRRA, FAM13A, FAM149B1, FBLN1, FKBP4, GAA, GABRB3, GABRR2, GNPDA1, HDAC6,
HEBP1, HLA-DMA, HLTF, HNRNPAB, IL21R, ILK, INTS3, JMJD7, LAMA3, LINC01565, LMX1B, LPGAT1, MBOAT7, MRPL19, NPBWR2, NUDT21, OR10J1, PCLAF, PIGB, PMP22, PPWD1, PXN, REEP4, SH3BP5, SMNDC1,
TCP11L1, TJP1, TMEM106C, TMEM109, TNIP1, UBE3B, ZMYM2, ZNF586
